Organism: Homo sapiens
Source: Enrichr library LINCS L1000 Chem Pert
Set type: genes differentially expressed after treatment with a drug or compound
Resource: https://clue.io/

Up-regulated or higher (129):
- AASS (aminoadipate-semialdehyde synthase)
- ACSBG1 (acyl-CoA synthetase bubblegum family member 1)
- ACTG1 (actin gamma 1)
- ADAM28 (ADAM metallopeptidase domain 28)
- ADCY2 (adenylate cyclase 2)
- ADH5 (alcohol dehydrogenase 5 (class III), chi polypeptide)
- ADRA2A (adrenoceptor alpha 2A)
- ADRA2B (adrenoceptor alpha 2B)
- AGK (acylglycerol kinase)
- AK2 (adenylate kinase 2)
- AKAP13 (A-kinase anchoring protein 13)
- AMACR (alpha-methylacyl-CoA racemase)
- AMDHD2 (amidohydrolase domain containing 2)
- AP1M2 (adaptor related protein complex 1 subunit mu 2)
- APBA1 (amyloid beta precursor protein binding family A member 1)
- APMAP (adipocyte plasma membrane associated protein)
- APOE (apolipoprotein E)
- AQP1 (aquaporin 1 (Colton blood group))
- ARPC2 (actin related protein 2/3 complex subunit 2)
- ASRGL1 (asparaginase and isoaspartyl peptidase 1)
- ASXL2 (ASXL transcriptional regulator 2)
- ATG9A (autophagy related 9A)
- ATP2B1 (ATPase plasma membrane Ca2+ transporting 1)
- ATP2B3 (ATPase plasma membrane Ca2+ transporting 3)
- ATP2B4 (ATPase plasma membrane Ca2+ transporting 4)
- ATP2C1 (ATPase secretory pathway Ca2+ transporting 1)
- ATP6V0E1 (ATPase H+ transporting V0 subunit e1)
- ATXN2L (ataxin 2 like)
- ATXN3 (ataxin 3)
- B9D2 (B9 domain containing 2)
- BAP1 (BRCA1 associated deubiquitinase 1)
- BATF (basic leucine zipper ATF-like transcription factor)
- BCL7A (BAF chromatin remodeling complex subunit BCL7A)
- BCLAF1 (BCL2 associated transcription factor 1)
- BTK (Bruton tyrosine kinase)
- C1QB (complement C1q B chain)
- CA14 (carbonic anhydrase 14)
- CACNG4 (calcium voltage-gated channel auxiliary subunit gamma 4)
- CACNG5 (calcium voltage-gated channel auxiliary subunit gamma 5)
- CACYBP (calcyclin binding protein)
- CAPN10 (calpain 10)
- CAPZA2 (capping actin protein of muscle Z-line subunit alpha 2)
- CARMIL1 (capping protein regulator and myosin 1 linker 1)
- CAV2 (caveolin 2)
- CBFA2T2 (CBFA2/RUNX1 partner transcriptional co-repressor 2)
- CCDC106 (coiled-coil domain containing 106)
- CCHCR1 (coiled-coil alpha-helical rod protein 1)
- CCL25 (C-C motif chemokine ligand 25)
- CCR9 (C-C motif chemokine receptor 9)
- CD244 (CD244 molecule)
- CD44 (CD44 molecule (IN blood group))
- CDADC1 (cytidine and dCMP deaminase domain containing 1)
- CDC14B (cell division cycle 14B)
- CDC40 (cell division cycle 40)
- CDH3 (cadherin 3)
- CEBPD (CCAAT enhancer binding protein delta)
- CEP76 (centrosomal protein 76)
- CHD8 (chromodomain helicase DNA binding protein 8)
- CHRDL1 (chordin like 1)
- CLCN7 (Cl-/H+ antiporter 7)
- CLN8 (CLN8 transmembrane ER and ERGIC protein)
- CLPX (caseinolytic mitochondrial matrix peptidase chaperone subunit X)
- CMAS (cytidine monophosphate N-acetylneuraminic acid synthetase)
- COL1A1 (collagen type I alpha 1 chain)
- COPS7A (COP9 signalosome subunit 7A)
- CREB3L1 (cAMP responsive element binding protein 3 like 1)
- CTF1 (cardiotrophin 1)
- CYLD (CYLD lysine 63 deubiquitinase)
- DDX18 (DEAD-box helicase 18)
- DLGAP4 (DLG associated protein 4)
- DNAI2 (dynein axonemal intermediate chain 2)
- DNASE1L1 (deoxyribonuclease 1 like 1)
- DPT (dermatopontin)
- DPYSL3 (dihydropyrimidinase like 3)
- DSG2 (desmoglein 2)
- DUSP5 (dual specificity phosphatase 5)
- EI24 (EI24 autophagy associated transmembrane protein)
- EIF1AX (eukaryotic translation initiation factor 1A X-linked)
- EMG1 (EMG1 N1-specific pseudouridine methyltransferase)
- ENPP1 (ectonucleotide pyrophosphatase/phosphodiesterase 1)
- EP400 (E1A binding protein p400)
- EPHA3 (EPH receptor A3)
- EPOR (erythropoietin receptor)
- FAIM (Fas apoptotic inhibitory molecule)
- FAM149B1 (family with sequence similarity 149 member B1)
- FBXL12 (F-box and leucine rich repeat protein 12)
- FERRY3 (FERRY endosomal RAB5 effector complex subunit 3)
- FGF5 (fibroblast growth factor 5)
- FRMPD1 (FERM and PDZ domain containing 1)
- GABRB3 (gamma-aminobutyric acid type A receptor subunit beta3)
- GAPDH (glyceraldehyde-3-phosphate dehydrogenase)
- GGCX (gamma-glutamyl carboxylase)
- GPC1 (glypican 1)
- GZMA (granzyme A)
- HDC (histidine decarboxylase)
- HEBP1 (heme binding protein 1)
- HEMK1 (HemK methyltransferase 1, mitochondrial release factors N(5)-glutamine)
- HLF (HLF transcription factor, PAR bZIP family member)
- HLTF (helicase like transcription factor)
- HNF4G (hepatocyte nuclear factor 4 gamma)
- HOMER2 (homer scaffold protein 2)
- HSD17B11 (hydroxysteroid 17-beta dehydrogenase 11)
- ICOS (inducible T cell costimulator)
- IL22RA1 (interleukin 22 receptor subunit alpha 1)
- ILF3 (interleukin enhancer binding factor 3)
- ITGA4 (integrin subunit alpha 4)
- JPT2 (Jupiter microtubule associated homolog 2)
- KBTBD2 (kelch repeat and BTB domain containing 2)
- LAP3 (leucine aminopeptidase 3)
- MAIP1 (matrix AAA peptidase interacting protein 1)
- NALF1 (NALCN channel auxiliary factor 1)
- NAXD (NAD(P)HX dehydratase)
- NOTCH1 (notch receptor 1)
- NOX4 (NADPH oxidase 4)
- NR0B2 (nuclear receptor subfamily 0 group B member 2)
- OR2B2 (olfactory receptor family 2 subfamily B member 2)
- PCDH7 (protocadherin 7)
- POLE2 (DNA polymerase epsilon 2, accessory subunit)
- PTK2B (protein tyrosine kinase 2 beta)
- REEP5 (receptor accessory protein 5)
- SH3BP5 (SH3 domain binding protein 5)
- SLC27A3 (solute carrier family 27 member 3)
- SLC5A6 (solute carrier family 5 member 6)
- SMC1A (structural maintenance of chromosomes 1A)
- TMEM59L (transmembrane protein 59 like)
- UBQLN2 (ubiquilin 2)
- UTP14A (UTP14A small subunit processome component)
- VAPB (VAMP associated protein B and C)
- WSB1 (WD repeat and SOCS box containing 1)

Down-regulated or lower (58):
ITIH4, RAB27A, DFFB, CUL4B, DNAJB1, DCK, PTPN13, DCTN5, STAT5B, ITCH, CES3, DCAF7, CYP1A1, DUSP1, GALE, DAXX, AP5Z1, RASA3, TRAM2, TAF6, NPAS2, RETREG2, AGGF1, HBS1L, TEAD3,
HROB, HHLA1, EED, CHMP6, ATXN7L1, GPAA1, MELK, COPB2, C6orf62, JMJD6, CLEC16A, TP53BP2, H2AC8, ACSL5, CACNA1I, CCL5, NTRK2, CD320, ANK2, JAK1, SGF29, FLJ11292, ALOX5, TIMM17B, FKBP4,
HSPH1, ADAMTS2, RUVBL1, ARL6IP4, EZR, DLG1, TRIB1, KIFBP

Gene list: CPC006 SW620 6H-mk-0591-80.0
